CRCGN015_MCF10A.TP53.M_24H:D24
Homo sapiens, Harmonizome dataset Carcinogenome Chemical Perturbation Carcinogenicity Signatures

n,n-dimethyl-n'-[3-(trifluoromethyl)phenyl]urea 10.73 um perturbation at 24 h in MCF10A.TP53.M (Carcinogenome)

Set type: small molecule perturbation
Association: gene-small molecule perturbation associations by differential expression of gene following small molecule perturbation
Measurement: gene expression by L1000 assay

Increased expression (36):
- ADGRE5 (adhesion G protein-coupled receptor E5)
- IDE (insulin degrading enzyme)
- CASP2 (caspase 2)
- ST6GALNAC2 (ST6 N-acetylgalactosaminide alpha-2,6-sialyltransferase 2)
- FGFR4 (fibroblast growth factor receptor 4)
- KIF5C (kinesin family member 5C)
- TBX2 (T-box transcription factor 2)
- COQ8A (coenzyme Q8A)
- NVL (nuclear VCP like)
- APBB2 (amyloid beta precursor protein binding family B member 2)
- BPHL (biphenyl hydrolase like)
- SSR3 (signal sequence receptor subunit 3)
- STK10 (serine/threonine kinase 10)
- RNF167 (ring finger protein 167)
- MTA2 (metastasis associated 1 family member 2)
- RBBP5 (RB binding protein 5, histone lysine methyltransferase complex subunit)
- MELK (maternal embryonic leucine zipper kinase)
- SPDEF (SAM pointed domain containing ETS transcription factor)
- RPS6KA1 (ribosomal protein S6 kinase A1)
- TCFL5 (transcription factor like 5)
- FBXO28 (F-box protein 28)
- EIF2S3 (eukaryotic translation initiation factor 2 subunit gamma)
- PTPRS (protein tyrosine phosphatase receptor type S)
- WDR26 (WD repeat domain 26)
- SEL1L3 (SEL1L family member 3)
- INCENP (inner centromere protein)
- TIPRL (TOR signaling pathway regulator)
- TLN1 (talin 1)
- CADM1 (cell adhesion molecule 1)
- SEPTIN10 (septin 10)
- SLC75A1 (solute carrier family 75 member 1)
- DEGS1 (delta 4-desaturase, sphingolipid 1)
- TRAPPC6A (trafficking protein particle complex subunit 6A)
- MMP2 (matrix metallopeptidase 2)
- TMEM123 (transmembrane protein 123)
- AIDA (axin interactor, dorsalization associated)

Decreased expression (18):
- YME1L1 (YME1 like 1 ATPase)
- KRT14 (keratin 14)
- CAB39 (calcium binding protein 39)
- ACAA1 (acetyl-CoA acyltransferase 1)
- SORBS3 (sorbin and SH3 domain containing 3)
- PLCD1 (phospholipase C delta 1)
- ANKRD26 (ankyrin repeat domain 26)
- NGRN (neugrin, neurite outgrowth associated)
- REXO2 (RNA exonuclease 2)
- TRIM6-TRIM34 (TRIM6-TRIM34 readthrough)
- ABI1 (abl interactor 1)
- ERC1 (ELKS/RAB6-interacting/CAST family member 1)
- CBR3 (carbonyl reductase 3)
- SEPTIN8 (septin 8)
- TRPC4AP (transient receptor potential cation channel subfamily C member 4 associated protein)
- DSG3 (desmoglein 3)
- RTCB (RNA 2',3'-cyclic phosphate and 5'-OH ligase)
- PEAK1 (pseudopodium enriched atypical kinase 1)
